Gene set: GIPC1
Organism: Homo sapiens
Source: Harmonizome dataset CM4AI KOLF21J CRISPRi Gene Perturbation Atlas
Set type: gene perturbation
Association: gene-gene perturbation associations by differential expression of gene A following perturbation of gene B
Measurement: gene expression by RNA-seq
GIPC PDZ domain containing family, member 1. GIPC1 is a scaffolding protein that regulates cell surface receptor expression and trafficking (Lee et al., 2008 [PubMed 18775991]).[supplied by OMIM, Apr 2009] (NCBI Entrez Gene Database, 10755)

Increased expression (218):
SIGLECL1, MYL10, XKR3, MYEOV, SPRR1B, SLC2A5, AP2S1, AVPR2, SFTPB, TNFSF10, ASPA, DSG3, CEP295NL, LILRB5, SIGLEC7, OLFM4, HTR3B, GABRA6, OR51M1, OR2AJ1, FIMP1, ATOH1, TAS2R10, VCX, THSD1,
SP9, RAX2, RPEL1, NMUR2, PNOC, S100A1, SPATA31C2, RGPD3, RHCG, SLC28A2, LACTBL1, ANKK1, GPR35, GNG13, OR2J3, FOXR1, GJB3, KLRF2, SLC22A16, MCEMP1, P2RY8, GJD2, EXOC3L4, GJA4, HLX,
RLBP1, RAB44, OVOL3, TLR6, KCNG4, CLIP4, TNFRSF1A, TNFRSF14, LYLDT1, WDR38, INHBC, LURAP1L, GLUD2, PRODH2, SLC35G5, GPR132, DDN, IL5RA, SLC25A45, ACE2, FGL2, CX3CL1, TNFRSF13B, NKAPL, VTN,
ALG10B, SCGN, SAMD11, TAS1R1, THAP10, SPATA31F1, DDC, ITGAX, SMIM45, C2CD4B, PCDHGA4, MUCL1, NUPR1, MUC15, CIMAP1B, C8orf90, OR52P1, SULT2A1, H2BW2, AQP8, GLOD5, ADAMDEC1, PEAK3, RNASE10, GML,
ADAM7, BSPH1, AGAP3, SPDYE8, MEPE, CNGB1, GJC2, GOLGA8N, LRRC24, CIMIP2A, CFB, POU4F1, RASA4, DEFA5, SYNGR4, TAGAP, LHX9, LHX5, QRFP, NKX6-1, ADAMTSL4-AS2, SPEM2, CLDN34, MT3, DNAH8,
TRAF3IP3, SLC38A11, CHIA, FRMPD4, TMEM156, C10orf90, PTCRA, OR52I2, ASCL3, SFTPA1, BTBD19, FAM81B, TPH1, NPR3, RBP4, PHF24, ISLR2, H2BC1, ASAH2, SPRN, NGB, APOD, GK3, VAX2, TBXT,
ABCG8, H2BC17, SCGB1A1, FIGLA, AGR2, HTD2, PLAAT4, KCNJ15, SPNS3, MAEL, TBC1D28, TRIM29, RGS11, SOCS4, CALCA, DHX38, GPR20, ABLIM3, GPR19, KIAA0825, XBP1, ZNF419, CHMP2A, COLEC12, CD74,
RNASEL, MED23, RPP21, RDH13, CLDN7, FRAS1, CELF5, ESPN, SGSM1, RNASET2, ARHGAP28, TOR1AIP1, VPS25, COLEC11, SIRT7, ZNF726, ATAD3B, HS1BP3, ERGIC3, NIPAL1, ARFIP2, MAN1B1, TBC1D22B, SP8, CCDC144A,
EDNRA, MYL6B, EMID1, MAGI1, PPME1, KCNIP1, CNTNAP3, SMARCA1, AKAP8, GADD45A, EML1, NAA15, PSMD5, COLGALT2, USF3, ATPSCKMT, COMTD1, TAFA4

Decreased expression (91):
MDFIC2, GPR55, ALOX15, HES7, PDE7B, GABRA4, ARHGEF10L, GUCY2F, SGTB, RASSF6, SCG2, NAPSA, UPK3B, LY6H, TUBA4A, ADPRM, FAM186A, C1QL2, MSX1, TMIE, CAPN14, TAS2R5, LGALS4, CAMK2B, TPTE2,
CSPG4, CHIT1, COL17A1, PCDH20, BAHCC1, CIMAP2, KIF26B, NACA2, ZMPSTE24, KIRREL2, NOTCH4, GIPC1, GJD3, TRIB1, NPIPB6, CCDC152, PLAA, PER2, PLCXD1, VHL, CYB561, PIGV, DESI2, HEY1, GORAB,
RTL8C, GUF1, ACOT2, NSRP1, NDUFA11, GRM7, DEUP1, CD7, ZNF404, NLRP2, FAM3C, ZNF638, NMNAT1, C4orf46, ASPSCR1, FAM219A, CMC2, NAGK, KCNK7, FAM20C, EIF2AK4, CHTF8, ALDH1A2, CXCL5, IZUMO1,
NPIPA7, PLAUR, IGSF11, USP19, UBAC2, BRPF1, MTRF1, INO80D, DCLRE1B, ADGRL3, MATCAP2, NAA16, HGS, AGMAT, OXNAD1, CCN2
